Organism: Homo sapiens
Source: Enrichr library L1000 Kinase and GPCR Perturbations
Set type: genes differentially expressed after knockdown, knockout, mutation or overexpression of the named gene
Resource: https://clue.io/

Up-regulated or higher (300):
AANAT, ABCD2, ABL2, ACTL7A, ADAM10, ADAM18, ADAMTS20, ADARB2, AFAP1, AFDN, ANK2, ANKS1B, AP3D1, AP4E1, ARHGEF40, ATP10B, ATP1B4, ATP6V0E1, ATPAF2, B3GALT1, B3GALT5, BRCC3, C5AR2, C9ORF38, CACNA1E,
CARD9, CCDC144A, CCDC88A, CCT8L2, CD37, CDK5R1, CDKL1, CEACAM8, CEBPE, CELSR1, CEP104, CES3, CFAP46, CHRM2, CHRNA6, CHRNB4, CIAO3, CLEC4A, CNOT2, CNTNAP3B, COA7, COL19A1, COL4A3, CREB3L1, CREBBP,
CTAGE1, CTSZ, DBF4B, DCAF1, DCAF13, DEDD, DENND2D, DHX15, DHX34, DIAPH2-AS1, DIS3, DLGAP1, DLGAP4, DMC1, DNAI1, DOCK3, DOCK5, DOK2, DRD3, DTNA, DTNB, DTX3, E4F1, EDC3, EFCAB14,
EIF1, EIF2B2, ELK4, EPB41L3, ERBB4, ERC1, ETV2, EXTL1, F10, FAM13C, FCAR, FGF22, FLJ13224, FOXD3, FOXE3, FOXF2, FOXN2, FZD5, FZD9, G6PC2, GAS8-AS1, GFRA1, GLRA1, GNAT2, GNRH1,
GNRHR, GPER1, GPR135, GPR161, GPR3, GPR68, GRIA3, GRID2, GRIK4, GRIN1, GRIN2A, GRM7, GTF2B, H1-5, H2AC15, H2BC11, H3-3B, H3-4, H4C7, HAUS6, HCG4B, HERC4, HES2, HEYL, HIC1,
HMBOX1, IBA57, IFT140, IFT74, IKZF3, IL15, INHA, IQSEC3, IVD, KCNC1, KCNJ13, KCNJ14, KCNK13, KCTD20, KDM5A, KIAA0087, KLRA1P, KMT5A, KNL1, KPNA5, KRT12, KRT33B, KRTAP4-7, LAMB4, LBX1,
LCOR, LINC00588, LINC00837, LOC100127886, LOC646934, LRRK1, MACO1, MAGEB3, MAGI2, MANEA, MAP3K11, MAP3K13, MAPK8IP3, MAPRE3, MCF2L, MECP2, MED14, MGC2889, MLNR, MMP27, MOSPD1, MSH4, MSI1, MTAP, MUSK,
MYF5, MYH3, MYH6, MYL4, MYL5, MYO5A, NAALAD2, NABP1, NECTIN3, NLGN4Y, NOL10, NOP14-AS1, NR5A1, NRDE2, NSUN7, OGFOD2, OGT, OR3A1, OR7C1, OXCT2, P2RY13, PAOX, PCDH11X, PDCD1LG2, PDE5A,
PDPK1, PELP1, PGK2, PKD2L2, PLCB1, PML, POU1F1, PPARA, PPP1R37, PPP4R4, PQBP1, PREX2, PRO2012, PRR7, R3HCC1L, RAB35, RAB3GAP2, RAB40A, RAB7A, RABEP1, RAC1, RAD1, RAD52, RAP1GAP, RAPGEF1,
RBMXL2, RBPJL, REPS1, RETREG1, RGS17, RPL35A, RPL6, RPL7, RPLP2, RPS6KA2, RS1, RUNX1, SACK1E, SAP18, SAP30L-AS1, SARDH, SCN7A, SCN8A, SCRT1, SIK2, SLC25A30, SLC5A12, SLC8A1, SLC9A7, SMG7-AS1,
SMUG1, SNTB2, SNX29P2, SOX3, SOX5, SP100, SPATS2L, SPO11, SRP14, SSX5, ST3GAL1, SYK, TAAR2, TAS2R13, TAS2R14, TBL1Y, THAP9, TIPRL, TMBIM4, TNXB, TRHR, TRPM8, TTYH1, UBA52, UBE2L3,
UBE3B, USP10, USP9X, VIPR2, WDTC1, WIF1, YIPF3, ZBTB33, ZBTB35, ZFP36, ZKSCAN8, ZMYM6, ZNF235, ZNF287, ZNF343, ZNF41, ZNF44, ZNF440, ZNF460, ZNF480, ZNF484, ZNF669, ZNF771, ZNF814, ZXDB

Down-regulated or lower (300):
AAK1 ABCC1 ABCG4 ACKR2 ADAM8 ADRB3 AKAP7 ALG12 ALG5 ALKBH1 ANAPC1 ANGPT1 ANTXR1 APBA1 APEX1 APOBEC3F APOL6 AQP6 ARFGAP2 ARHGAP33 ARL4A ARRB1 ASB13 ASRGL1 ATAD2B
ATG4A ATP2B4 ATP6V0A4 ATP8B4 ATP9B BAG1 BAP1 BLVRA BMPR1A BMPR1B BNIP1 BRD1 C11orf16 C6orf15 CA14 CADM3 CAMK2G CAT CCDC30 CCDC9 CCL24 CCNB1 CCR4 CCT7 CD5
CDC25A CDC37L1 CDH5 CDH8 CEACAM4 CEBPA CENPA CEP68 CFAP70 CHAF1B CHD3 CHMP1A CHMP4A CHRD CHRNA2 CIDEC CIZ1 CLTA CNIH1 CNPY2 COG4 COX10 CRNKL1 CST8 CTDNEP1
CTSL CTTN CXCR3 DARS2 DCAF15 DCLRE1B DDX3Y DEF8 DHRS12 DIAPH1 DIDO1 DLX6 DNM1 DSCC1 DSN1 DUSP3 EGFL7 EMC3 ENTREP3 EPCAM ERC2-IT1 ETF1 ETV4 FANCC FASTKD2
FASTKD4 FBXO7 FGF17 FNTA FOXRED2 FRS3 FUBP1 FUZ FZR1 GABRR2 GAN GAPVD1 GCGR GEMIN7 GFRA3 GLB1L GLG1 GLI1 GMFG GRWD1 HADHA HCG26 HDAC7 HEATR3 HECTD4
HFE HMGXB3 HNF1B HSPA14 IDE IGF2R IL22 IL2RA ILK INTS5 ITGA7 JRK KCNQ1 KCTD2 KDSR KHDRBS1 KIF11 KIF1C KIR3DX1 KRT37 KRTAP5-9 LAG3 LDLRAP1 LENEP LEPROT
LIPA LMF1 LMX1B LRP10 LZTS3 MACROH2A2 MAL MAPK3 MAS1 MAZ MCC MCOLN1 MIIP MRPS27 MTPAP MXD3 NDUFA6 NDUFB6 NECAB2 NECAB3 NFATC1 NFATC4 NFKBIB NHERF4 NKX6-1
NOL12 NR0B2 NUP188 NUP85 NUP98 OR1D2 ORC2 PADI1 PAK1 PAPPA PASK PAX2 PDCD6IP PDE4D PFN1 PIGC PIK3C2G PIK3C3 PLSCR1 POLR3F POU3F1 POU6F1 PPFIA2 PPIA PPP2R2D
PRDM12 PRIM1 PRP4K PRPF38B PRR3 PRSS21 PRY PSMD11 PTCD2 PUS1 PYCR3 RAB3IL1 RAD51AP1 RAMP3 RBFA RECQL5 RFC2 RHO RND1 RNF185 RNF208 RNH1 RPA2 RPL13A RPL32
RPS10 RPS15A RPS18 RPS29 RPS6 RTCB RWDD3 RXRB SCARB1 SEM1 SEMA4G SEPHS1 SERPINA10 SETMAR SGCA SGK2 SIAH1 SIM1 SKIC8 SKP1 SLC15A1 SLC35A3 SLC43A1 SLC44A4 SMAD4
SMO SNRNP200 SNRNP40 SNX6 SPATA2 SRR STARD3 STARD8 STK11 SUN2 TBC1D10B TCN2 TFDP1 THADA THRA TIAL1 TIMELESS TINF2 TK1 TM9SF1 TMEM109 TMEM123 TMEM62 TNFRSF21 TOM1
TREX1 TRH TSC22D2 TSPY1 TXNL4B UBE2L6 UBOX5 UBXN8 UGGT1 UPK2 URGCP VAPB VPS8 WWOX XPA ZAP70 ZBTB48 ZDHHC14 ZFC3H1 ZNF384 ZNF408 ZNF410 ZNF783 ZSCAN26 ZSCAN32

Set: FZD7 knockdown 96h A375
